Organism: Homo sapiens
Source: Harmonizome dataset Tahoe Therapeutics Tahoe 100M Perturbation Atlas
Set type: drug perturbation
Association: gene-drug perturbation associations by differential expression of gene following drug perturbation
Measurement: gene expression by RNA-seq

Increased expression (100):
MUC6 VEGFA HSP90AB1 RPL3 RPS12 RPL23 ANKRD11 RPL37A CCNY EEF1A1 RBCK1 RPS8 RPL26 DNM2 MGAT5 RPL13A S100P TPM3 AREG RPS3 RPLP2 TNS4 EEF1G NR4A1 RPS29
RPS27 LPP NCOR1 MPRIP GBE1 ASPH APLP2 AGAP1 PTMA RPL9 KDM2A MYO5B FLNB DNAJC5 ACIN1 CMIP SLC38A2 TBC1D22A CNOT1 SLC2A1 CALR HNRNPA2B1 CEMIP CTNNA1 APBB2
IGF2BP2 FTH1 RPL5 ENO1 RPL36 POTEF MYH9 MUC5B MYL6 HSPA8 CD47 YTHDC1 HUWE1 RPS18 EIF4B NUPR1 RPL6 SERPINE1 CD9 GANAB INSIG1 GMDS KIAA1671 NCOR2 ATXN1
PTK2 COX6C RPS2 EPHA2 FNIP1 AFDN RPL21 SEPTIN9 DSPP USP34 TNFRSF10B VASP VMP1 FHIP1A SPTBN1 PICALM GSK3B PTPRF ZFAND3 SNX9 PPP1R15A SCNN1A NCKAP1 RPS27A FDPS

Decreased expression (100):
- GAPDH (glyceraldehyde-3-phosphate dehydrogenase)
- SLC12A2 (solute carrier family 12 member 2)
- HSP90B1 (heat shock protein 90 beta family member 1)
- HSPA5 (heat shock protein family A (Hsp70) member 5)
- ATP1B1 (ATPase Na+/K+ transporting subunit beta 1)
- HSPD1 (heat shock protein family D (Hsp60) member 1)
- H1-0 (H1.0 linker histone)
- HSP90AA1 (heat shock protein 90 alpha family class A member 1)
- LOC112694756 (uncharaterized LOC112694756)
- AHNAK (AHNAK nucleoprotein)
- ANXA2 (annexin A2)
- TXNIP (thioredoxin interacting protein)
- EIF1 (eukaryotic translation initiation factor 1)
- BTG1 (BTG anti-proliferation factor 1)
- KRT18 (keratin 18)
- ALCAM (activated leukocyte cell adhesion molecule)
- CD55 (CD55 molecule (Cromer blood group))
- PRSS3 (serine protease 3)
- YWHAZ (tyrosine 3-monooxygenase/tryptophan 5-monooxygenase activation protein zeta)
- RPS6 (ribosomal protein S6)
- CCND1 (cyclin D1)
- RPLP0 (ribosomal protein lateral stalk subunit P0)
- KIF5B (kinesin family member 5B)
- LDHA (lactate dehydrogenase A)
- ABLIM1 (actin binding LIM protein 1)
- CALM1 (calmodulin 1)
- AGR2 (anterior gradient 2, protein disulphide isomerase family member)
- HDLBP (high density lipoprotein binding protein)
- NPSR1 (neuropeptide S receptor 1)
- EREG (epiregulin)
- BZW1 (basic leucine zipper and W2 domains 1)
- EPCAM (epithelial cell adhesion molecule)
- ARHGAP5 (Rho GTPase activating protein 5)
- RPS20 (ribosomal protein S20)
- DSG2 (desmoglein 2)
- ARF1 (ARF GTPase 1)
- KLF5 (KLF transcription factor 5)
- CLTC (clathrin heavy chain)
- EIF4G2 (eukaryotic translation initiation factor 4 gamma 2)
- COPB1 (coat protein complex I subunit beta 1)
- NFE2L2 (NFE2 like bZIP transcription factor 2)
- POF1B (POF1B actin binding protein)
- RRBP1 (ribosome binding protein 1)
- RAB10 (RAB10, member RAS oncogene family)
- ITGB1 (integrin subunit beta 1)
- DDX5 (DEAD-box helicase 5)
- FTL (ferritin light chain)
- TTC3 (tetratricopeptide repeat domain 3)
- LOC102724023 (glutamine amidotransferase class 1 domain containing 3B)
- MED13 (mediator complex subunit 13)
- PPARG (peroxisome proliferator activated receptor gamma)
- ERC2 (ELKS/RAB6-interacting/CAST family member 2)
- CD44 (CD44 molecule (IN blood group))
- KDM7A (lysine demethylase 7A)
- PCNP (PEST proteolytic signal containing nuclear protein)
- CDK6 (cyclin dependent kinase 6)
- SCAF11 (SR-related CTD associated factor 11)
- IRF2BP2 (interferon regulatory factor 2 binding protein 2)
- ITPR2 (inositol 1,4,5-trisphosphate receptor type 2)
- PNRC1 (proline rich nuclear receptor coactivator 1)
- SPINT2 (serine peptidase inhibitor, Kunitz type 2)
- PKM (pyruvate kinase M1/2)
- SMCHD1 (structural maintenance of chromosomes flexible hinge domain containing 1)
- FNDC3A (fibronectin type III domain containing 3A)
- JUN (Jun proto-oncogene, AP-1 transcription factor subunit)
- NKTR (natural killer cell triggering receptor)
- SLC25A5 (solute carrier family 25 member 5)
- CCNI (cyclin I)
- RPL30 (ribosomal protein L30)
- GOLM2 (golgi membrane protein 2)
- SLCO1B3 (solute carrier organic anion transporter family member 1B3)
- PRKDC (protein kinase, DNA-activated, catalytic subunit)
- PGK1 (phosphoglycerate kinase 1)
- NRN1 (neuritin 1)
- TUBB4B (tubulin beta 4B class IVb)
- PIK3R1 (phosphoinositide-3-kinase regulatory subunit 1)
- RAB2A (RAB2A, member RAS oncogene family)
- RESF1 (retroelement silencing factor 1)
- RPS24 (ribosomal protein S24)
- PELI1 (pellino E3 ubiquitin protein ligase 1)
- JMJD1C (jumonji domain containing 1C)
- TAX1BP1 (Tax1 binding protein 1)
- H3-3B (H3.3 histone B)
- FOXO1 (forkhead box O1)
- KPNB1 (karyopherin subunit beta 1)
- CBX3 (chromobox 3)
- COPB2 (coat protein complex I subunit beta 2)
- IARS1 (isoleucyl-tRNA synthetase 1)
- PDIA3 (protein disulfide isomerase family A member 3)
- LAMA4 (laminin subunit alpha 4)
- CCT4 (chaperonin containing TCP1 subunit 4)
- TAF1D (TATA-box binding protein associated factor, RNA polymerase I subunit D)
- RALGPS2 (Ral GEF with PH domain and SH3 binding motif 2)
- FHL2 (four and a half LIM domains 2)
- ZFP36L2 (ZFP36 like 2 zinc finger CCCH-type)
- STT3B (STT3 oligosaccharyltransferase complex catalytic subunit B)
- GLG1 (golgi glycoprotein 1)
- ISG15 (ISG15 ubiquitin like modifier)
- ATP5F1B (ATP synthase F1 subunit beta)
- SYNE2 (spectrin repeat containing nuclear envelope protein 2)

Gene list: Almonertinib (mesylate)_LS 180
Almonertinib (mesylate) perturbation in LS 180 cell line (Tahoe Therapeutics)
